Gene list: MTTP
Species: Homo sapiens
Database: Enrichr library LINCS L1000 CRISPR KO Consensus Sigs
Set type: genes differentially expressed after knockdown, knockout, mutation or overexpression of the named gene
Resource: https://maayanlab.cloud/sigcom-lincs/#/Download

Up-regulated or higher (242):
AADAC ABCC4 ADGRG2 ADIRF AHNAK AKAP8 ANKRD12 ANO1 APOLD1 AREG ASAH1 ASS1 ATG3 ATP6V1A ATP6V1C1 BCL10 BDNF BIRC3 BTG1 CA2 CALCA CASP7 CAV1 CAV2 CCL20
CCL4 CCN1 CCNA1 CCND2 CCNG2 CD55 CD93 CD99 CDH17 CDH5 CDKN1A CFD CHAC1 CHIC2 CHSY1 CLIC4 CLU COL14A1 COL4A1 COL5A2 COQ10B COX6C CPM CRYAB CSNK1A1
CTH CTSV CTTN CXCL8 CYP26B1 DCPH1 DCTN6 DDX10 DDX21 DHRS2 DNAJA3 DNAJB4 DOCK9 DSG1 DUSP11 DUSP5 EGR3 EIF1AY ELF1 ENTPD4 EZR F13A1 F2RL1 FADS3 FAM13B
FAT4 FEZ2 FHL2 FLG FOXF1 FOXO1 GAB2 GATA6 GBP2 GC GJA1 GLRX GPX2 GRK5 GSTM3 GTF2B GULP1 HAL HMOX1 HSD11B1 HSD17B2 HSPA1A HSPB8 ID2 IFI27
IFI6 IFIT3 IGF1R IGF2BP3 IGFBP4 IL1R2 IRS2 ISG15 ITPRID2 KDM5D KDM6A KDSR KIAA0232 KRT23 LAMTOR3 LANCL2 LEPROTL1 LGALS3 LIF LMO2 LRP10 MAGEA3 MAGEA6 MAN2A1 MAP1LC3B
MAT2A MATN2 MCAM MEX3C MFAP3L MOB4 MRPL13 MRPS30 MTUS1 MVP MYOF MYRF NAT1 NAV3 NECTIN3 NFKBIA NOTCH2NLA NR4A2 NRBF2 NRCAM NSG1 NUDT9 NUP58 OGT OLFM1
PAPSS1 PCM1 PCSK5 PDGFD PDZK1 PIKFYVE PIR PKP2 PLA1A PLAAT3 PLEKHB2 PLPP1 PMAIP1 PODXL POLR3G POPDC3 PPFIA1 PPP1R16B PRPS2 PRSS3 PSAT1 PSMD4 PTPRE RAB11FIP1 RABGGTB
RAPGEF2 RBM47 RBM6 RCHY1 RESF1 RGS4 RIDA RND3 S100P SARAF SCGB1D2 SCGB2A1 SCGB2A2 SCUBE2 SECISBP2L SELE SEMA6A SERPINB2 SERPINB9 SLC12A2 SLC16A1 SLC19A2 SLC20A1 SLC26A3 SLC2A3
SLC30A1 SLC38A2 SLC39A6 SLC7A11 SNAP23 SNAPC1 SOX4 SPINK1 SPTBN1 SST SULT1C2 TAGLN TFF3 TFPI TGIF1 THY1 TIGAR TIPARP TKTL1 TMED5 TMEM87A TMPRSS3 TNFRSF10B TNNC1 TNS3
TRIM22 TSPAN8 TTC39A TTN TXNL1 TYRP1 UBE2B UGT2B4 VAMP1 VPS4B VWF WASHC4 WDFY3 WDR7 WSB1 YAP1 ZNF586

Down-regulated or lower (244):
PRKCA, CYP27A1, NT5DC2, SSBP2, DUSP9, FPGS, PNMA8A, ARMCX1, S100A9, NAPA, WWOX, GRIA2, PIN1, TLN1, IKBKE, ISOC2, BMP7, SLC27A5, GNAS, TF, PDZK1IP1, CCN5, NELL2, AKR1A1, KAZN,
TMEM214, TMEM158, LMNB2, SLC25A14, PROM1, ASPN, CD4, CSTA, SIVA1, YKT6, CD44, RNF167, A2M, GABRP, ZIC1, SPRR1B, VCAN, CDH3, SERPINF1, BLNK, PDE8B, CETN2, SOBP, PLK1, PRPS1,
PIH1D1, SPRED2, ELOVL2, HLF, TRMT2B, BIRC5, PRMT1, CASP10, RIPK4, RTN1, KLF9, INAVA, COG7, ARRB2, DLK1, PXDC1, AEBP1, ANGPT1, ETFB, NDRG2, TESC, LSM7, MLF1, PTMS, HMBS,
AUTS2, MCOLN1, CDKN2C, LTF, SPON1, RAB5C, THBS2, CRISP3, QPCT, DUOX2, PEG10, SELL, GPNMB, FOXG1, PGGHG, ADCY1, MOXD1, PAFAH1B3, POLR2I, SMAD1, FIS1, NME4, RBP4, ITGAE, LSP1,
COL9A2, ALDOA, PCSK1, AURKB, C1QTNF3, SFRP1, GYPC, PC, MUC4, CAPNS1, KRT19, C5AR1, HMGA1, LCN2, BPI, HDHD3, LPL, COLEC12, MYBL2, HLA-DQA1, SPHK1, FHL1, GRB7, SDC2, KCNN4,
MSMB, CALR, ATP6V0E2, ANP32B, BGN, ATP10A, TAGLN2, HTRA1, MANSC1, IL2RG, AQP3, TPSB2, RGS10, PCP4, FUZ, HBD, CPVL, G6PD, CD27, NPTX2, PITPNC1, GPX3, DHRS3, GPC1, RNF144A,
AMD1, CAMP, ENO2, AP2M1, SLC2A4RG, LZTS3, KDELR1, GNG7, TPSAB1, CD74, CD7, SDC1, PRSS8, NR1D2, CLDN3, TADA3, INSM1, RUVBL2, KRT15, DIPK1A, FASN, S100A8, IGSF3, SYT17, IGLL1,
KRT7, AHSP, COL9A3, KLHDC3, CD300A, DLC1, KYNU, IDH2, LYZ, PCSK1N, ADM, TNFRSF17, ZDHHC11, TICAM1, BCL11A, ST14, TWF2, SLC44A4, FCN1, LITAF, CXCL14, JPT2, HACD1, RRS1, SNCA,
RETREG1, PON3, METRN, BEX4, LSS, MYOC, PLAC8, SORBS2, XYLT1, MAP7, IGSF1, PRUNE2, LRRC15, KRT16, SPARC, EPCAM, C3, SPOCK1, CPE, KIF1C, KAT8, PPM1G, CXCL12, CLDN4, LILRA4,
FAM171A1, AFP, MMP9, SCD, IFRD2, PDGFRA, DLST, SNRPB, TRPS1, SV2A, RFC5, LTA4H, KCNS3, PMP22, SIDT1, MAL, KRT5, LMO3, MMP7
